Species-Specific Processing Noncoding Non-Conserved GSE143496 1
Mus musculus, Enrichr library RNAseq Automatic GEO Signatures Mouse

Study: GSE143496
Set type: genes differentially expressed between conditions of a GEO RNA-seq study

Up-regulated or higher (250):
Ankrd13c Gm27018 Gm5418 Hid1 Socs4 Dlg1 Gm13776 Snx18 Bcl2l1 Lama5 Sap18 BC021767 Dhrs3 Rnf6 Ttc7b Itgb4 Tek Gm8228 Ctnna1 Zfc3h1 Cfdp1 Cep57 Prr5l Stau1 Pim3
Sbf1 Itgb1 Dcp2 Adm Amn1 Gm17936 Zfp687 Ulk2 Cttnbp2nl Elf3 Nat8l Txnrd1 1700066M21Rik Maff C1d Nectin2 Rnf103 Foxo6 Gng10 Ttc39a Gm14494 Rad50 Agbl5 Ier5 Coil
Inpp5d Tmem135 Grem1 Bcl7a Klhl11 Dtx4 Epha2 Cdyl Gm14121 Aida Gm8813 Amot Ghitm Rnf182 Vamp2 Edn1 Ap1s1 Otx2 Rps3 Armc1 Tnfrsf21 Tnnc1 Tax1bp1 Tomm20 Tnks2
Anxa3 Selenot Sdc2 Slc30a9 Pim1 Glis2 Plekhg3 Abi2 Nob1 Pm20d2 Thg1l Dag1 Erp44 Rc3h2 Cntrl Crim1 Cxcl14 Irs1 Hes1 Epha6 Ccdc63 Pdgfrb Prkag2 Vbp1 Gm7389
Zfp512 Rab11fip4 Myof Ccdc71l Sema6d Fzd6 Gata3 Crlf1 Zfp14 Wdr54 Paip1 Ctrc Elovl7 Shisa9 Usp21 Tiparp Cpz Pdcd2 Taf7 Schip1 Dvl2 Gm15896 Pcdhb2 Ttc4 Ppme1
Egr1 Map2 Limch1 Limk1 Ppm1j Morc4 Poll Nrg1 Fxr2 Cdk5rap2 Zfp36l1 H1f0 Vgf Ntng1 Arid1a Hectd1 Pfn2 Lratd2 Mthfd2 Sinhcaf Cuta Gm18547 Fzd2 Cox7a2l Rsl24d1
Tac1 Srd5a3 Gm5269 Rpl17-ps9 Cited2 Ankrd1 Tsn Atf5 Leprot Cadm4 Glcci1 Uqcc6 Trp53inp1 Nuak2 Arhgap10 Ier5l Hsd17b8 Kpna1 Pbrm1 Rae1 Vldlr Obsl1 Lamb1 Rfk Bmp4
Sema3c Iffo2 Tuft1 Zfp266 Dclk1 Acat2 Bacc1 Rgmb Chd5 Zfp711 Cgn Cmc1 Pea15a Ncoa6 Krtcap2 Ripor2 Cldn11 Pik3cb Klf5 Cdkn1a Fnip1 Mtmr10 Large2 Runx2 Dnajc6
Gale Lepr Rgs5 Ajuba Bcl9l Gm12966 Gtf2i Mamdc2 Pom121 Gm7666 Myh9 Plxnc1 Slc7a14 Amotl2 Tmem60 Rdh12 Nr1d2 Slc36a1 Gm13077 Rcn2 Nt5c2 Tsen15 Thbs1 Tead3 Cables1
Wls Gm45062 Larp4b Trit1 Mfap2 Epcam Sema4a Fcho2 Pcbp4 Mplkip Zcchc3 Tinagl1 Fgfr3 Nhsl3 Ccn2 Efna1 Gmeb1 Tead1 Osgin2 H3f3b Basp1 Bri3 Ing4 Hsf2 Ccn1

Down-regulated or lower (250):
Brinp1, Smarce1, Igf2bp2, Cacna1b, Etv5, Kcnc4, Sptlc1, Gpcpd1, Col6a3, Foxj1, Reep5, Atp10a, St8sia3, Gm15967, Lck, Sfmbt1, Gm5867, Ubash3b, Epha7, Ftsj3, Zfp36l2, Rbpj-ps3, Usp12, Taok3, Actr2,
Mkrn1, Skic8, Actr3, Has2, Zdhhc8, Tmpo, Ncoa1, Etv1, Slc25a44, Iqsec2, Lman1, Rbfox2, Rtn4, Ptp4a3, Timeless, Spsb4, Fam124a, Cdkl5, Sec24d, Cdc42, Aldh9a1, Mapre2, Nptx2, Lama2, Trim24,
Gm12241, Lipa, Fam162b, Prex2, Fbn2, Hmox2, S100a4, Nol10, Vasp, Adamts2, Shc3, Ccdc80, Fhod1, Palm3, Phax, Wnt10b, Axin2, Idh3a, Slc39a8, Tpst2, Cenpb, Has3, Bbs4, Tmem184b, Grm4,
Dnmt3b, Gap43, Sec23ip, Atp8a1, Ets1, Mpst, Ror1, Chchd7, Mmp17, Pgp, Sestd1, Tnik, Satb2, Anks4b, Erbin, Ccnjl, Pelp1, Ipo7, Rab22a, Ccdc25, Stimate, Pdgfra, Trim36, Foxd1, Psmg3,
Kdr, Erbb2, Brsk2, Chst2, Cd44, Fgf12, Arl4a, Pxk, Vash2, Unc13a, Nfe2l3, Rab13, Lrp4, Ap3b2, Trhde, Clmp, Sema5a, Pgm2l1, Gm14017, Stat6, Nrip3, Srgap1, Epha1, Yes1, Impdh1,
Tmem50a, Tbc1d8, Bnc1, Mocos, Pacsin2, Coro2a, Pdzd4, Elk3, Gm6828, Dnajb4, Rabl6, Lamc3, Tox2, Rragd, Pbx1, Ass1, Dock4, Ldlrap1, Fezf1, Akap1, Atp2a3, Septin6, Col16a1, Ephb2, Ap1s2,
Tnrc6c, Zic2, Top1, Zhx1, Fbxl16, Ube4a, Kcnn2, Foxm1, Mylip, Polr3g, Slc43a1, Dcxr, Gon4l, Ryk, Gm5870, Plod2, Nol4l, Gspt1, Olfm1, Khk, Tesc, Rbpj-ps1, Igsf3, Igdcc3, Cavin3,
Efnb2, Erbb3, Pou2f3-rs1, Tob2, Pou3f3, Gm9165, Ldb2, Pclo, Snap25, Plcb3, Dnmt3c, Wdr46, Zbtb2, Ppp2r2c, Sema3a, Fbn1, Irf2bpl, Magi2, Pabpn1, Gpi-ps, Gltp, Pcsk9, TMEM28, Gm5510, Phactr1,
Kif1c, Cfap36, Tbc1d16, Mtr, Ssbp3, Sh3d19, Spast, Rap1a, Itm2b, Septin4, Slc7a8, Smg7, Cntnap2, Gpm6b, Vps13d, Hycc1, Egln3, Jak1, Mocs2, Capn5, Ppp3ca, Syt2, Pikfyve, Gm15264, Cadps,
Lamtor1, Cspg5, Atp8b2, Lhfpl4, Plbd1, Ankrd28, Niban1, Pacsin1, Nefm, Slc22a23, Irs4, Ak4, Kdm2a, Dgkk, Ss18, Dpysl3, Dot1l, Myo9b, Abr, Nptn, Armcx2, Pgm2, Ryr1, Adamts1, Enpp1
